Organism: Rattus norvegicus
Source: Enrichr library DrugMatrix
Set type: genes differentially expressed in rat or human cells and tissues after a compound
Resource: https://ntp.niehs.nih.gov/drugmatrix/

Up-regulated or higher (283):
Calm3, Ciapin1, Kcna2, Glmp, Micos10, Ddx6, Ethe1, Ppfibp1, G6pc1, Slc25a3, Akt2, Fos, Ermp1, Slc4a4, Dram2, Gdi2, Scn4a, Ldhb, Col4a5, Slc38a2, Alas2, Osgin1, Itm2c, Agpat1, Pgap6,
Rpl6, Espn, Mccc1, Fbln5, HIAT1, Cotl1, Atp5mc3, Pold4, Nid2, Ephx2, Spp2, Mrpl53, Bckdhb, Slc22a1, Cxxc5, Sf3b2, Calml4, Nrep, Hand1, Igsf11, Pttg1ip, Clcn1, Dusp7, Acsl3, Dhrs11,
Ctdsp1, Mapt, Mllt6, Ninj1, Kti12, Maf, Galnt11, Med1, RT1-Da, Ahcy, Cnpy3, Copa, Tln1, Cfl1, Gnb1, Chd4, Tpcn1, Lamtor1, Nlgn2, Cln6, Psat1, Kank1, Grn, Pdcd7, Atp5mc2,
Prkar2a, Rtl8a, Hp1bp3, LOC100910973, Glul, Furin, Pacc1, Glod5, Inhbe, Anp32e, Zfp36l2, LOC103690178, Marchf6, Slc17a5, Hibadh, Prss8, Arid2, Dhtkd1, Lamp1, Plpp6, Nit2, Baat, Bckdk, Dcakd, Aadat,
Psmd11, Cwc27, Ctsd, Palm2akap2, Mag, Isg20l1, Cd63, Uhrf2, Id2, Septin4, Snw1, Slc25a30, Glb1, Tmem147, Stard7, C1qbp, Trappc1, Fads1, Acsm2, Nr2f6, Mrps25, Pecr, Zfp36l1, Cpne3, Cops4,
Tyro3, Adipor2, Smpd1, Eef2, Wdr83os, Slc22a18, Arl8a, Oplah, Hk1, Thada, Hrg, Zfand6, Jup, Plpbp, C10h5orf15, Slc27a2, Prkra, Acy1, Fcgrt, G0s2, Ftcd, Rufy1, Rnf10, Dao, Folr1,
Ptdss1, Plbd2, Inpp5f, Atp5mc1, Dlat, Lyplal1, Ppm1b, Acaa2, Pyroxd2, Marcks, Ciao2b, Rpl23, Ubr5, Sdhb, Ltap1, Cbs, Pabir1, Tacr1, Immt, Rbbp7, Phb2, Stmp1, Prc1, Ddc, Ndufa3,
Ankmy2, Gclc, Dennd5a, Clp1, Cdc42, Agtrap, Snx6, Sh3tc2, Ndrg1, Ctsh, Prph, Ltbp4, Cd74, Tm9sf1, Sumo3, Vamp2, Igfbp5, Gamt, Adora3, Atrnl1, Mrpl18, Dusp2, Plau, Mbtps1, Egln1,
Bkgd, Lrpap1, Ctbp1, Csde1, C13h1orf115, Zfp36, Abhd14b, Fth1, Serp1, Nptxr, Cndp1, Wbp2, Thap3, Maf1, Lrp6, Clta, Anpep, Rab11fip3, Bmal1, Tpt1, Pacsin2, Stmn1, Spon1, Eps8l2, Adprs,
Banf1, Park7, P4hb, Abca2, Rai14, Trim35, Mpp1, Rpsa, Sod1, Slc6a18, Hmga2, Emc10, Abhd14a, Gatm, Nherf1, Pnrc1, Srsf5, Cxcl16, Ankrd46, Slc39a8, Rere, Eif2s3, Snx3, Dock8, Pnp,
Rab29, Mmp2, Manba, Kiaa1191, Smagp, Gucy1b2, Esd, Wsb2, Aifm1, Etv5, S100b, Uap1l1, Fh, Nedd4, Tubb5, Pts, Cisd1, Sert1, Slc25a4, Hadh, Sostdc1, Btg2, Tmem183a, Ehd1, Popdc2,
Trim28, Fn3k, Tubb4b, Hao2, Tardbp, Hsd11b2, Slc22a2, Src

Down-regulated or lower (317):
Acadl, Acta2, Adi1, Agxt2, Ak2, Ak3, Ak4, Akr1b1, Alad, Aldh3a2, Aldh6a1, Anxa1, Apcs, Apoe, Apoo, Arf5, Arl6ip5, Arl8b, Atp5f1a, Atp5mf, Atp5pb, Atp5po, Atp6v0e2, Atp6v1h, Bsg,
C5h1orf210, Ca2, Calb1, Canx, Cbr4, Ccn2, Ccni, Cdc50a, Cdh1, Ceacam9, Cela1, Churc1, Ciao2a, Cldn3, Cldn7, Clk4, Cltrn, Cmbl, Col4a1, Copb2, Cops9, Cox7b, Cp, Crem, Cryab,
Cryz, Csrp1, Cstb, Ctnnal1, Ctsl, Cubn, Dapk1, Dcxr, Decr1, Dnaja2, Dnlz, Dohh, Dpp4, Dpp7, Dstn, Echdc1, Echs1, Eci3, Ednrb, Eef1b2, Efr3a, Eif2s1, Eif2s2, Eif3g, Eif3h,
Eif4a1, Eif4g2, Eif5, Emc3, Epcam, Ephx1, Eps8, Etf1, Etnk1, Ezr, Fahd2a, Fbp1, Fhl1, Fkbp5, Fmc1, Fxyd2, Gclm, Gda, Ggh, Gnpnat1, Gpha2, Gpx3, Grpel1, Gspt1, Gsta2,
Gsta3, Gstt3, Gtf2b, H1f0, Haao, Hddc3, Hdip1, Herpud1, Hmgn1, Hmgn3, Hnmt, Hnrnpa1, Hnrnpk, Hprt1, Hsbp1, Hspa5, Hspa8, Hspe1, Iah1, Ibsp, Idh3g, Inmt, Isoc2b, Jade1, Katnbl1,
Kdelr1, Klf9, Klk1b3, Kmt2b, Kmt5a, Krt7, Lactb2, Lage3, Lamtor2, Larp4b, Ldha, Ldhal1, LOC302085, LOC690109, Lrp2, Lyz2, Manf, Mapk8ip1, Mat2b, Mdh1, Mdh2, Mfn2, Mgat3, Mgp, Mgst1,
Mif, Mob4, Mpc1, Mrfap1, Mrpl16, Mrpl9, Mrps16, Mrps18b, Mrps31, Mrps35, Mrps5, Mrps7, Msl3, Msrb1, Mtus1, Nap1l4, Nat8f3, Ndufa5, Ndufb8, Nfe2l2, Nme2, Npc2, Nr0b2, Ntmt1, Nubp1,
Nupr1, Odc1, Ostf1, Pccb, Pck1, Pdia3, Pex11a, Pfdn5, Pgk1, Pgrmc1, Pklr, Plekhb2, Pmpca, Pnpla2, Pnrc2, Pole4, Ppfia4, Ppp1cb, Ppp1r1b, Prdx1, Psma1, Psma2, Psma4, Psma5, Psma6,
Psmb3, Psmb7, Psmd4, Psme4, Ptcd3, Ptgds, Puf60, Rab11a, Rab17, Rab5a, Rad23b, Ran, Rapgef5, Rarres2, Rbis, Rbm39, Retsat, RGD1561181, Rhcg, Rhoa, Rida, Rnaset2, Rnf19a, Rnf7, Rnps1,
Rpl10, Rpl10a, Rpl12, Rpl29, Rpl32, Rpl35a, Rpl39, Rps11, Rps15, Rps17, Rps19, Rps20, Rps3a, Rps5, Rps6, Rraga, Rrp7a, S100a16, S100a4, Samm50, Sar1b, Sccpdh, Scnm1, Scp2, Sdf2l1,
Sdf4, Selenop, Selenow, Serping1, Sertad1, Skic8, Slc22a12, Slc25a10, Slc25a20, Slc25a33, Slc3a1, Slc3a2, Slc44a4, Slc6a8, Slc7a12, Smad5, Snrpel1, Snx5, Sparc, Spp1, Srrm2, Stat3, Stx7, Sub1, Sult1a1,
Sult1c2a, Swi5, Tagln, Taldo1, Tbca, Tceal8, Tceal9, Tff3, Tgm2, Timm8a1, Tln2, Tmed9, Tmem126a, Tmem150a, Tmem252, Tmlhe, Tnfrsf12a, Tns1, Trir, Tsc22d1, Ttc1, Txn1, Txndc15, Txnip, Ube2b,
Ube2g2, Ube2v2, Ubqln1, Ugp2, UGT1A6, Umod, Uqcc2, Uqcrc2, Uqcrh, Usp2, Vdac2, Vim, Vkorc1, Vps29, Yipf1, Zfp219, Zfp354a

Gene set: Foscarnet-350 mg/kg in Saline-Rat-Kidney-5d
